Set: FZD6 knockdown 96h HEPG2
Species: Homo sapiens
Database: Enrichr library L1000 Kinase and GPCR Perturbations
Set type: genes differentially expressed after knockdown, knockout, mutation or overexpression of the named gene
Resource: https://clue.io/

Up-regulated or higher (300):
AAR2, ABHD18, ADAM20, ADAMTS5, ADSS2, AMELY, ANAPC13, ANKRD7, ANKS1B, ANP32E, AOC2, AQP6, ARID4B, ASIC3, ASMT, ASTN2, ATP5F1A, ATP6V0E1, ATP6V1G2, ATP9B, ATXN2, AURKA, BAALC, BACE1, BAZ1B,
BFSP1, BIRC5, BLZF1, BMP6, BMPR1A, C8A, CALU, CAMK4, CASP2, CBLL1, CBX3, CCDC181, CCL17, CCT6B, CDC23, CDC25C, CDKN3, CEP43, CHD7, CLEC3B, CLTC, CNGB3, CNN3, COA3, COQ6,
CORT, CPEB3, CPPED1, CR1, CXCL2, CYLC1, CYP2A7P1, CYP2R1, CYP4F2, DCP2, DCTN3, DDO, DENND5A, DENND5B, DLC1, EDNRB, EEF1G, EIF1B, EIF5A, EIF5A2, EMC9, EPB41L4A-DT, ERAP1, ERCC8, ESPN,
FAM222B, FAM89B, FANCI, FDXR, FER, FJX1, FNDC8, FOXB1, FOXD1, FOXL1, FRK, FSTL1, FXYD1, GAPDH, GAS2, GCGR, GCN1, GEMIN7, GHR, GLRX2, GLYAT, GNPAT, GOLPH3, GRIA3, GSTA4,
GSTK1, GTPBP2, H1-6, H2BC15, HCN2, HDDC2, HIP1R, HLTF, HOMER1, HOXC8, HS3ST3B1, HTR2C, HTR5A, HYAL3, IBA57, ID2B, ID3, IDE, IFNA6, IFT25, ING1, IPCEF1, JAK2, KAT5, KCNK12,
KIF2A, KLHDC8A, KYAT3, L2HGDH, LAMA1, LBX1, LHCGR, LIME1, LOC100130331, LOC100130741, LOC100134713, LOC100508797, LOC400084, LOC647070, LPAL2, LUZP2, MAGEB1, MAL, MAMLD1, MBNL2, MCF2, MED18, MED27, MIEF1, MRPL46,
MRPS11, MRPS7, MTRF1L, MYCNOS, NAA35, NACA2, NAV3, NDUFB6, NECAP2, NEU2, NFE2L2, NHLH1, NME3, NMRK2, NONO, NRG2, NTRK3, NUP155, OPN3, OR10C1, ORC5, P2RX5, P4HTM, PAPOLG, PCDHA2,
PDE1C, PECR, PHAF1, PHC3, PHLDA1, PHLPP1, PIGO, PIPOX, PLCD1, PLCH1, PLSCR4, PMS2P2, POLR2A, POLR3B, POM121, POM121L9P, PPP1R2C, PPP2CB, PPP4R4, PRELID3B, PRKACG, PRM2, PSMD5, PSPH, PTCD1,
PTP4A2, PURA, RAD54B, RASGRP2, RASSF1, RBM4B, RBP1, RCAN3, RCL1, REV3L, RGR, RHOA, RPA3, RPL21, RPL23A, RPL24, RPL27A, RPL30, RPL37A, RPL39, RPL41, RPL7A, RPLP1, RPS19, RPS23,
RPS24, RPS27A, RPS4X, S1PR1, SCAI, SCAMP4, SCIN, SCN5A, SDHD, SELENOT, SELPLG, SEMA3D, SHCBP1L, SHQ1, SIRPG, SLC1A4, SLC22A3, SLC26A2, SLC39A9, SMAD6, SMG8, SMIM14, SNAPC3, SP2, SPATA6,
SPTBN2, SPTLC2, SRI, SRM, SSR2, STAG3L4, STIL, STIMATE, STK24, SUMO2, SYT11, TBX6, TEX28, TFDP2, THUMPD1, TIMM23, TMEM214, TMEM94, TNP1, TPGS2, TPK1, TPSG1, TPT1, TRAF3IP3, TRAPPC8,
TRAT1, TRIM31, TRIM9, TUBA8, TUBB3, TUBGCP5, UGGT1, UNC5C, UQCR10, WAPL, WARS2, WDR25, ZBTB5, ZFAND5, ZFHX2, ZFP2, ZIC4, ZKSCAN5, ZNF155, ZNF226, ZNF391, ZNF492, ZNF7, ZNHIT3, ZSCAN12

Down-regulated or lower (300):
CTDSP1, CABIN1, CELA2A, ADRB3, BIN2, VRK2, PRRG2, SNAP23, HESX1, RAB27B, FASTKD2, HIVEP3, URB1, GPR31, TLN1, DUSP3, TSPO2, BICD1, MMP13, EXPH5, MCOLN1, SLC6A5, NEURL1, VAMP1, LOC51145,
ANG, DAPK2, POPDC2, AP2A2, KCNAB2, LTB, NFS1, GSTCD, ZNF274, CD44, HSPA12A, CYB5R1, PIP5K1C, PHKA2, TRMT1, RGCC, SACK1E, PDZD7, HUS1, SRCAP, SFI1, P2RX4, PIGL, DGCR11, BTG4,
TLL2, PSMB2, PSMD2, HNMT, MUC3B, ACTA1, LINC00652, BCL2L13, GRP, CRLF2, FGF23, USP34, KCNMB2, ARHGEF11, DKK2, EDDM3B, NHERF4, SPAG11B, COL3A1, TAPBP, VCL, RFPL3, MPL, AP1M2, B4GALNT1,
ABCC2, TGFBRAP1, BCS1L, FASTKD4, RPL9, DOCK5, SLC7A8, CC2D1A, PES1, CAMK2N1, SMG7, OTUB1, MYO1D, PLA2G4C, SEMA4F, NOP16, TMPRSS5, EPYC, CBLN1, PRDM2, NUP54, FOXRED2, RENBP, CALD1, KATNBL1,
KIAA0930, FAT2, PPM1A, GUCA2A, PXDN, TARBP2, CNNM1, TOP6BL, FLJ20712, GFRA3, KSR1, IDS, ABL2, USP21, HOXC13, FBXO41, CMKLR1, RNASE1, OR1A1, AQP8, TPST1, ERICH1, RORB, IRF3, PLA2G15,
SIGLEC1, CLIP1, OR5I1, PNPLA6, CD63, KCNA10, WIZ, FURIN, TPST2, SLC35F6, LILRB5, FN1, MIPEP, URGCP, KLF8, TMEM151B, ASIC2, TRIP11, TCF12, LUZP4, LGALS4, TUBA1A, NVL, CRELD1, UBXN4,
ARSB, PKD1, SLC17A7, DAPP1, ALOXE3, ZNF202, GAL3ST4, ACO2, ANKRD36, HNF4G, TRIM23, IPO4, SERPINF1, TAGLN, YY2, PPP1R12B, CDH8, CENPB, DNMT3L, FAS, CDADC1, GALR1, SH3PXD2A, ACADVL, SLC13A4,
ALPK1, EPHA5, IFT88, PXN, KRT36, GSTP1, HYI, TMEM40, KAT6A, IRX4, CALHM2, PKDREJ, HSPE1, PKD1L1-AS1, NKRF, SLC68A1, HIRIP3, NUP93, HSPBAP1, ST14, IL3, BSN, TMEM53, KIR2DL5A, FCRL2,
RPS6KB2, CNNM2, MTMR11, POLDIP3, TMOD1, KRT6A, PIN1P1, CCL5, GPR50, CYB5R3, ILKAP, HERC3, PRAMEF11, ZNF133, PHLDA2, MICAL3, SLC1A5, RASSF8, CTSK, MTNR1B, NDUFA9, BIN3-IT1, CD68, NTAN1, RHBDL1,
ATP2B4, TRIM10, SCARB2, KLK11, UBE2O, RNASEL, CCL16, FAABTP, SNUPN, MEOX2, HRH1, PLPP1, MICAL1, FOXN1, PRB3, RHBDD3, RNF19B, LRRC37BP1, KCNMB3, BAIAP2L2, PARVA, COQ2, CLDN16, BCKDK, LYZ,
UTP18, RPE, VPS52, HLA-DRB6, HOXB5, ARHGEF12, PPBPP2, MED15, ST8SIA3, RFPL2, CASP5, TEP1, ARAP3, FILIP1L, PADI4, TCP11, H2BC17, LPAR3, XRCC2, CASR, DOCK2, NOS1, SCN7A, TMEM59L, GMNN,
NAA11, CES1, OR1G1, ALMS1, MMP19, FAF2, PNOC, DLG3, APTX, NCKIPSD, IL22, DNPEP, TFEC, CLEC4E, CBX1, CCL18, MLXIP, TRIM48, CPA4, TIPRL, RPS7, PFDN2, SP4, KATNIP, CBX5
